Gene list: CD24
Organism: Homo sapiens
Source: Harmonizome dataset CM4AI KOLF21J CRISPRi Gene Perturbation Atlas
Set type: gene perturbation
Association: gene-gene perturbation associations by differential expression of gene A following perturbation of gene B
Measurement: gene expression by RNA-seq
CD24 molecule. This gene encodes a sialoglycoprotein that is expressed on mature granulocytes and B cells and modulates growth and differentiation signals to these cells. The precursor protein is cleaved to a short 32 amino acid mature peptide which is anchored via a glycosyl phosphatidylinositol (GPI) link to the cell surface. This gene was missing from previous genome assemblies, but is properly located on chromosome 6. Non-transcribed pseudogenes have been designated on chromosomes 1, 15, 20, and Y. Alternative splicing results in multiple transcript variants. [provided by RefSeq, Apr 2014] (NCBI Entrez Gene Database, 100133941)

Increased expression (244):
OR2A1, CD163, UMOD, ADTRP, CCL5, LRCH1, SLC22A13, GYPB, PNCK, RALGAPA2, SLC9C2, TSGA13, FABP1, GRXCR1, TBX20, KLHL35, GJA9, LAPTM5, ENPP6, ABCC9, XAF1, IGFL3, OR52A5, CXCL2, CYP4F12,
SFTPB, BFSP2, MYO1G, SP5, CHRNB3, SUMF1, ZNF804B, XAGE3, FGF7, SMCO3, GRM1, OXT, PTK6, NOTUM, CACNG1, OR1L6, KCNE1, PSCA, RTN4IP1, STC1, OC90, SETSIP, TREML1, GRM6, IL36G,
CIMIP7, TMOD4, YIPF7, PLN, FRG2C, SPATA31C2, ASB4, MYEOV, MYL10, OSTN, LRRN4CL, SLC7A13, H3-5, TBC1D3I, NOTCH2NLB, CIMAP1D, CFAP97D2, NPIPB12, LY6L, UBE2L5, RTL5, TCIM, TMEM275, LTF, DLK2,
MOV10L1, SLAMF1, MIA, SCRT1, TMEM235, CIMIP4, SMARCA1, THPO, CHRD, TEX101, ACTL10, APOBEC4, ARHGEF38, GPR85, PNPLA1, VCX3A, BARX2, NR0B1, GSC, S100G, EXOC3L4, PIWIL1, MYOT, IL12RB1, PKDREJ,
FGR, EFCAB3, CSTA, EXTL1, SPHKAP, CYP1A1, SYNGR4, AKR1B15, KCNK3, CRHBP, TMEM132D, DLX2, LYZ, ENDOU, CTSF, PRTN3, CA5A, OCM, HSD17B13, SLC6A17, SLC32A1, MAB21L3, FIBIN, TTC9B, KLHL41,
KLF2, NUPR1, TEKT2, CYP26B1, QSOX2, CRYBB3, SVOP, RETNLB, KCNV1, PRSS1, UBQLN3, APOF, TBPL2, DBH, MSMP, KCNH3, FOXP3, TMPRSS12, TYR, TTC36, SERPINB9, TGM7, IL21, SSX1, CXorf49C,
STOML3, DRC1, RIIAD1, FOXS1, NLRP14, TSKS, RHAG, LRRC74A, LHX2, BCL2L15, KRTAP2-3, NTSR2, MAPK11, ANKRD33, CLEC1A, NUTM2B, AGR2, PATE2, FITM1, ORM2, KCNS3, LRTM1, TNFRSF18, CHAC2, YWHAZ,
DENND11, SMIM3, TMEM151B, ZNF394, KLHDC8A, NUDT7, ARF6, PTGS1, OR2A25, SLC22A25, PXDNL, RBM25, CAGE1, GP1BB, ZSCAN4, LUC7L3, STAT5B, NTRK2, UGT8, SPDYE2B, DEPP1, HYKK, TARS2, RALGPS1, POLE,
FABP7, TYW1, PLXNC1, COBLL1, C1orf54, ZDHHC3, GRID2, DAP3, RAB14, PIP5KL1, ARSK, POLR2J, AUTS2, SCGB2B2, DLG5, KLC3, PCMTD1, FN3K, ZXDB, TBL2, MLF1, CUL7, FOXO1, GLYATL2, PLPP1,
GTF2E1, QTRT2, PTCD3, PLCH1, ZSCAN32, RANBP3, IFT46, MYH10, MESP2, ZNF513, BGN, SLC12A1, DGKH, ARHGAP12, TAX1BP1, XYLB, FUBP3, CMIP, FAF1

Decreased expression (101):
- CD24 (CD24 molecule)
- ATP2A3 (ATPase sarcoplasmic/endoplasmic reticulum Ca2+ transporting 3)
- CALML6 (calmodulin like 6)
- KRT15 (keratin 15)
- PBOV1 (prostate and breast cancer overexpressed 1)
- ZNF461 (zinc finger protein 461)
- EVA1A (eva-1 homolog A, regulator of programmed cell death)
- CXCR2 (C-X-C motif chemokine receptor 2)
- KCNRG (potassium channel regulator)
- ZNF99 (zinc finger protein 99)
- PTGER3 (prostaglandin E receptor 3)
- NPAS4 (neuronal PAS domain protein 4)
- PTGER2 (prostaglandin E receptor 2)
- SLC10A7 (solute carrier family 10 member 7)
- WWC3 (WWC family member 3)
- TNMD (tenomodulin)
- F2 (coagulation factor II, thrombin)
- PADI1 (peptidyl arginine deiminase 1)
- AOX1 (aldehyde oxidase 1)
- TGM2 (transglutaminase 2)
- ALLC (allantoicase)
- NPFFR1 (neuropeptide FF receptor 1)
- NCAN (neurocan)
- ASB9 (ankyrin repeat and SOCS box containing 9)
- INCA1 (inhibitor of CDK, cyclin A1 interacting protein 1)
- ACER1 (alkaline ceramidase 1)
- USP2 (ubiquitin specific peptidase 2)
- RAPGEF3 (Rap guanine nucleotide exchange factor 3)
- SPATS1 (spermatogenesis associated serine rich 1)
- VXN (vexin)
- CIROZ (ciliated left-right organizer protein containing ZP-N domains)
- MROH5 (maestro heat like repeat family member 5 (gene/pseudogene))
- CRTAP (cartilage associated protein)
- FAM186B (family with sequence similarity 186 member B)
- ACE2 (angiotensin converting enzyme 2)
- TEKT5 (tektin 5)
- PCDHB16 (protocadherin beta 16)
- PPP1R14C (protein phosphatase 1 regulatory inhibitor subunit 14C)
- AKR1D1 (aldo-keto reductase family 1 member D1)
- MOB3C (MOB kinase activator 3C)
- FAM181B (family with sequence similarity 181 member B)
- NUDT15 (nudix hydrolase 15)
- HS3ST2 (heparan sulfate-glucosamine 3-sulfotransferase 2)
- HLA-DQB1 (major histocompatibility complex, class II, DQ beta 1)
- SYT15B (synaptotagmin 15B)
- SLC23A3 (solute carrier family 23 member 3)
- COL8A2 (collagen type VIII alpha 2 chain)
- MAGEA4 (MAGE family member A4)
- H1-1 (H1.1 linker histone, cluster member)
- ANAPC2 (anaphase promoting complex subunit 2)
- AOC3 (amine oxidase copper containing 3)
- KLHL10 (kelch like family member 10)
- MT2A (metallothionein 2A)
- COX19 (cytochrome c oxidase assembly factor COX19)
- RPP25L (ribonuclease P/MRP subunit p25 like)
- NMRK1 (nicotinamide riboside kinase 1)
- PHLDA3 (pleckstrin homology like domain family A member 3)
- CDKN1B (cyclin dependent kinase inhibitor 1B)
- BARD1 (BRCA1 associated RING domain 1)
- TMSB15C (thymosin beta 15C)
- HCFC1 (host cell factor C1)
- FLAD1 (flavin adenine dinucleotide synthetase 1)
- GPATCH2L (G-patch domain containing 2 like)
- CCNJL (cyclin J like)
- SIK1 (salt inducible kinase 1)
- TBC1D16 (TBC1 domain family member 16)
- SLC16A3 (solute carrier family 16 member 3)
- ABCB1 (ATP binding cassette subfamily B member 1)
- RHOBTB1 (Rho related BTB domain containing 1)
- SORCS1 (sortilin related VPS10 domain containing receptor 1)
- CD4 (CD4 molecule)
- INHBE (inhibin subunit beta E)
- SCAF8 (SR-related CTD associated factor 8)
- SDHAF2 (succinate dehydrogenase complex assembly factor 2)
- NALCN (sodium leak channel, non-selective)
- IFNGR1 (interferon gamma receptor 1)
- STIP1 (stress induced phosphoprotein 1)
- PRCD (photoreceptor disc component)
- DGCR6 (DiGeorge syndrome critical region gene 6)
- NBPF10 (NBPF member 10)
- SLC22A2 (solute carrier family 22 member 2)
- NSG2 (neuronal vesicle trafficking associated 2)
- WSB2 (WD repeat and SOCS box containing 2)
- BEGAIN (brain enriched guanylate kinase associated)
- SOD1 (superoxide dismutase 1)
- PGLS (6-phosphogluconolactonase)
- PCOLCE (procollagen C-endopeptidase enhancer)
- RGS14 (regulator of G protein signaling 14)
- PSKH1 (protein serine kinase H1)
- ZFP28 (ZFP28 zinc finger protein)
- DNASE1L1 (deoxyribonuclease 1 like 1)
- PPP1CA (protein phosphatase 1 catalytic subunit alpha)
- CCDC169 (coiled-coil domain containing 169)
- OGFOD3 (2-oxoglutarate and iron dependent oxygenase domain containing 3)
- RIN2 (Ras and Rab interactor 2)
- XDH (xanthine dehydrogenase)
- TMEM248 (transmembrane protein 248)
- LYRM1 (LYR motif containing 1)
- RHOV (ras homolog family member V)
- CALM1 (calmodulin 1)
- ZNF154 (zinc finger protein 154)
